Organism: Homo sapiens
Source: Harmonizome dataset NIBR DRUG-seq U2OS MoA Box Gene Expression Profiles
Set type: drug perturbation
Association: gene-drug perturbation associations by differential expression of gene following drug perturbation
Measurement: gene expression by RNA-seq

Increased expression (1):
PPDPF

Decreased expression (4):
- CDR2L (cerebellar degeneration related protein 2 like)
- TGIF1 (TGFB induced factor homeobox 1)
- CD9 (CD9 molecule)
- NOMO1 (NODAL modulator 1)

Gene set: AC-06-FB12_1uM
Dose=1uM, 2,2,2-Trifluoro-N-(4-(2-methoxyphenoxy)phenyl)-N-(pyridin-3-ylmethyl)ethanesulfonamide, mgluR2 Agonists targeting GRM2 (Novartis, 9825084)
Link: https://pubchem.ncbi.nlm.nih.gov/compound/9825084
